Organism: Homo sapiens
Source: Enrichr library LINCS L1000 Chem Pert Consensus Sigs
Set type: genes differentially expressed after treatment with a drug or compound
Resource: https://maayanlab.cloud/sigcom-lincs/#/Download

Up-regulated or higher (238):
ABCC3, ABCC5, ABLIM3, ACOT7, ADM, ADO, ADRA2A, AIMP2, AK5, AMIGO2, ANK2, ANKRD28, ANO1, ARHGAP32, ARHGEF2, ASNS, ATF4, ATP10B, AURKB, AUTS2, AZGP1, BCAR3, BEX1, BRCA1, CA2,
CBS, CCNB1, CD320, CDA, CDCA8, CEACAM5, CEACAM6, CEBPG, CEMIP, CHAC1, CHL1, CHST2, CIT, CKAP2, CKS2, CLC, CLDND1, CLIC4, COL5A2, COL8A1, CREB1, CRHBP, CRISPLD2, CTSE, CXCL14,
CYP26A1, DAXX, DCLK1, DDIT3, DDIT4, DDX17, DDX21, DHFR, DKK3, DLC1, DNAJA3, DNAJC6, DOCK9, DPYSL3, DUSP4, DUSP6, EGR2, EGR3, EIF2S2, EIF4EBP1, EIF5, EIF5A, ENTPD4, EPHA2, F2RL1,
FABP1, FABP5, FANCG, FARSA, FGFR3, FKBP5, FOSL1, FOXF2, FOXO1, FUT8, GCH1, GGH, GLS, GNAI1, GTPBP2, HAL, HEPH, HERPUD1, HMGCS2, HNRNPA3, HNRNPH3, HOPX, HSD17B2, HSPA13, HSPA9,
ID1, IER3, IFRD1, IFRD2, INA, INHBE, ITGA3, ITGBL1, ITPR3, KCNE4, KIF18B, KLF5, KLF9, LMO3, LONP1, LOXL2, LPAR1, LPIN2, LPL, LUM, MAEA, MAP1B, MARCKS, MBOAT2, MCF2L,
MCM4, MDFIC, MET, MGAT4B, MGLL, MRPL15, MSANTD2, MTCL1, MTHFD2, MUC5AC, MYC, MYO1B, NAV2, NBPF10, NELL2, NEMP1, NETO2, NID1, NKX2-1, NNMT, NPTX1, NPTX2, NUDT21, NUP85, NUP98,
OGT, OLFML2A, OSBPL3, PAFAH1B1, PARP2, PCK2, PHGDH, PHLDA1, PIP5K1B, PLPBP, PLS3, PLXNA1, PNMA2, POU2AF1, PPARG, PPIF, PRDX2, PSAT1, PTCH1, PTPRZ1, PTX3, PVALB, PYCR1, PYGB, RAP1GAP2,
RHBDF1, RNASEH2A, RPS6KA2, S100P, SCG5, SDC1, SEC14L1, SEL1L, SHMT2, SLC16A1, SLC20A1, SLC25A15, SLC26A3, SLC30A1, SLC35G2, SLC38A1, SLC38A2, SLC39A14, SLC3A2, SLC7A1, SLC7A11, SLC7A5, SLCO4A1, SMC1A, SPINK1,
SPRY2, SRM, SRSF1, SST, STC2, STK39, STMN2, STX1A, SUPV3L1, SYBU, TCEA1, TFF2, TFF3, THY1, TIAM1, TLE4, TLN2, TNFAIP6, TNFRSF17, TNS3, TPD52, TRIB3, TRMT13, TSPAN5, TUBB2B,
TUBG1, UPP1, VEGFA, WEE1, XBP1, XPOT, ZBTB35, ZMIZ1, ZNF232, ZNF586, ZNF587, ZNF804A, ZZEF1

Down-regulated or lower (247):
A2M, ABCG2, ADAMTS1, ADCY2, AK1, AKAP12, ALDH1A1, ALDH1A2, ALOX5AP, APOC1, APOC2, APOD, ARL6IP5, ARPC1B, ASRGL1, BAMBI, C1QA, C3, CAPZB, CCL5, CD14, CD163, CD74, CD9, CD93,
CDC42, CDH1, CDH3, CES1, CETN2, CFB, CFI, CHP1, CLCA2, CLEC11A, CLU, CNN1, COCH, COPS7A, COQ8A, CORO1A, COX7A1, CP, CRISP3, CSGALNACT1, CSTA, CTSH, CTSW, CX3CR1, CXCL5,
CYBB, CYP1B1, DES, DLD, DLK1, DNM1L, DRC9, EIF1AY, EMX2, EPHX1, FADS1, FADS2, FAM171A1, FCER1G, FCGBP, FDFT1, FN1, FUCA1, FXR1, FYB1, G6PD, GABRP, GALC, GALNT11, GALNT3,
GLUL, GM2A, GMPR, GNPTAB, GPR137B, GPRC5B, GPSM3, GPX3, GRB14, GREB1, GYG1, HCK, HCLS1, HMGCS1, HMOX1, HNMT, HP, HSPA1A, HSPB1, HSPB8, IDH1, IDH2, IDI1, IFITM1, IFITM2,
IFITM3, IGLL1, INPP5A, IRF6, ITGB2, JAK1, KCTD12, KDM5D, KLK2, KLK3, KLK6, KMO, KRT15, KRT19, KRT23, KYNU, LAMC2, LAMP2, LAPTM4B, LAPTM5, LCN2, LGALS9, LGMN, LPAR6, LTA4H,
LTF, LXN, LYZ, MEIS2, MGAT4A, MGP, MGST2, MLF1, MMP10, MMP7, MMP9, MNS1, MS4A4A, MS4A6A, MSMB, MSMO1, MSRB2, MTUS1, MYCL, MYO1F, NCKAP1L, NKG7, NKX3-1, NME4, NPC2,
NPR1, NR2F2, OLFM4, ORM1, OSR2, PAGE4, PALMD, PAPSS2, PBXIP1, PCP4, PDLIM3, PECR, PEX11A, PIR, PITPNC1, PLA2G2A, PLA2G7, PLCB1, PLOD2, POLG2, PPP6C, PRAME, PRPF18, PRR7, PSME4,
PTEN, PTGDS, QPRT, RAMP1, RARRES1, RBM3, RGS10, RHOB, RNASE6, RNASET2, RPL36AL, RPS4Y1, RSL1D1, S100A11, S100A7, S100A8, S100A9, SAMSN1, SAT1, SCPEP1, SERPINA1, SERPINA3, SERPINB6, SERPINF1, SESN1,
SH3BGRL, SHTN1, SLC15A2, SLC1A1, SLC24A3, SLC2A3, SLC38A6, SLC44A4, SLPI, SNCAIP, SPA17, SPAG6, SPP1, SQLE, SRGN, STAB1, STEAP1, STK26, STK3, STOM, SVIL, TACSTD2, TARP, TFPI2, TGFBI,
TGM2, THAP11, TM7SF2, TNFAIP3, TNFSF10, TPD52L1, TPSAB1, TPSB2, TSNAX, TSPYL5, TUBA1A, TYROBP, UCP2, VAMP8, VTCN1, VWA5A, WFDC2, WT1, WWOX, YBX3, ZNF185, ZNF277

Gene set: CP-466722
